ST-4070169
Homo sapiens, Enrichr library LINCS L1000 Chem Pert Consensus Sigs

Set type: genes differentially expressed after treatment with a drug or compound
Resource: https://maayanlab.cloud/sigcom-lincs/#/Download

Up-regulated or higher (249):
CD200, RNF14, SNRNP25, PHLDA1, LARP7, CNOT4, ECHS1, ECHDC1, S100A10, ANXA10, KIF14, MPZL2, CANT1, CDKN1A, SUPV3L1, DGKA, REC8, ELANE, GABRP, ACD, DPYSL2, AUTS2, USO1, FCN1, DYNLRB1,
CTSE, PARP2, HEY1, ITGA6, CASK, DPY19L1, WNT5A, SAXO6, SLC35E3, EGFL6, RRS1, IGFBP2, YTHDF1, MRPL18, TXNRD1, TRIM29, NR2F2, TOR1A, APEX1, ATXN7L3B, MAT2A, FOXC1, SPOCK1, CPT1A, CSF2RB,
STIMATE, RUNX1T1, DLC1, MSMB, EEF1A2, STEAP3, TIMP3, CCT2, GCLM, GPC1, FGF2, GAPDH, PLEKHJ1, YWHAB, TLE4, PEMT, CXCL12, CRISP3, HBD, TNKS2, CXXC1, KRT13, FABP4, SELP, CITED2,
BMP7, TCN1, C1QB, PCOLCE, SMARCC2, S100P, DKK1, COL6A3, STUB1, USP7, SRM, EMP2, DUSP1, TENT5A, DNM1L, SRI, SH3BGRL3, MCOLN1, FGFR3, NR2F1, GNS, PRKAR2B, SCD5, PTDSS1, L1CAM,
BCAS1, TRIM22, NID1, HLA-DQA1, PLPP1, CYB5R1, ESYT1, EPS8, CNDP2, EIF4ENIF1, ADNP, LRRC41, BTBD3, NAGPA, LYZ, SAMM50, UGT2B28, CDC25A, OLFM1, TRIM2, PPIF, VWF, ADH1B, COL3A1, AKR1C1,
ADIRF, CCDC86, PSMC3, PGD, TFPI, HLA-DPB1, ZYX, LAMA4, CAST, HNRNPH3, MATN2, ACO2, RARRES2, TPD52L1, CORO1A, FOSL1, HNRNPD, CTSA, VPS28, RCHY1, HSPA1A, HSPA9, NUDT9, DNAJA3, SLIT2,
PSMB5, MYOF, MFSD1, SMPDL3A, RBMS1, PRTN3, IL27RA, NR2F6, AHSA1, APOD, CBFB, ANXA1, TXNDC9, OXTR, DDX21, OXA1L, TENM3, BDNF, ARHGEF40, MGP, CD302, PRPH, ID1, SRPX, CLC,
AKR1B1, ZW10, UCHL1, KIAA0513, COL2A1, CREB3L1, CYP4B1, POLR3K, RAB21, PLBD1, BAZ1A, HSPD1, ALDH1L1, ROBO1, RXYLT1, PID1, CDH11, MPHOSPH10, CHAC1, RPS4Y1, CNPY3, HEBP2, ACAT2, NQO1, MICALL2,
PIR, IL1R1, NDRG2, GALNS, MSLN, PAMR1, VCAM1, CDO1, CCL19, SPRY2, PSCA, HK2, S100B, SLC7A11, NUP85, COTL1, MUC5AC, SLC27A3, HMOX1, PTX3, TMPRSS4, AKR1C2, ARPC1B, CPSF6, NLGN4X,
SLC2A10, SLC6A14, P3H2, HSPH1, PRKX, S100A11, ADH5, IFRD2, ID3, CD36, IGFBP5, UCP2, ABCC1, NME4, CEBPD, DEFA4, SPRR3, PLAC8, GPI, MARCKS, VCL, HBB, NADK, IARS2

Down-regulated or lower (241):
ABCA2, ACOX2, ACP6, ACSF2, ADA, ADCY9, AFF1, AGAP1, AGRN, AGT, AGTR1, AK4, AKAP8L, ALB, AMPD3, ANP32E, APBB2, APOH, ARF4, ARHGAP29, ARPP19, ATP13A3, ATXN1, BBX, BCHE,
C3, C5, CA11, CA12, CALM3, CALR, CASP10, CCL20, CDC45, CDK18, CDK8, CENPU, CERS6, CFB, CGRRF1, CHN2, CLDN7, CLIC5, COL4A5, COL4A6, COMP, CRABP2, CRCT1, CST6, CTNNB1,
CXCL5, CYP24A1, CYP27B1, DAAM2, DCT, DEFB1, DEGS1, DIO1, DMPK, DNAJC12, DNTT, DSG1, DSP, EFR3A, EMX2, ENO2, EREG, FAM117A, FAM8A1, FEZ1, FGB, FNDC3B, FNTA, FXYD2, GABARAPL1,
GNA15, GNAS, GOLGA8H, GPC4, GPM6A, GPRC5B, GPSM2, GPX3, GRB14, GTF3A, GUK1, HDAC9, HMGCS1, HMGN4, HOPX, ICAM4, IFI27, IFITM1, IL17RB, IL1A, IL1RN, IL32, INSIG2, IPO13, IRF7,
ISG20, ITGAV, JCHAIN, JUP, KAT2B, KCNS3, KLK10, KLK11, KLK5, KLK6, KLK8, KMO, KRT1, KRT10, KRT14, KRT2, KRT23, KRT7, LAMA5, LDB3, LIMCH1, LTBP3, LYPLA1, MAPKAPK5, MBP,
MEIS1, MLLT3, MN1, MSMO1, MSRB2, MT1E, MTRR, MXRA7, MYH10, MYO1D, MYO5C, MZB1, NFAT5, NMU, NPIPB3, NPRL2, NRIP1, NVL, NXN, OAS3, OGDHL, OPTN, P2RX4, PCK1, PCP4,
PDE10A, PDE9A, PDLIM3, PDZK1IP1, PEG3, PIEZO1, PIP, PLAG1, PLEKHB1, PNMA2, PNMA8A, POLR1D, PPARD, PRAME, PRKCQ, PROM1, PRSS8, PRUNE2, PTBP2, PTGIS, PTK2, PTP4A3, QDPR, RAB11FIP1, RAB17,
RAB25, RAP1A, RAP1GAP2, RAPGEF5, RCAN2, REEP1, RFNG, RHOB, RIN2, RNF11, RNF139, RNF144A, RNF167, RRAS, RYBP, S100A14, S100A7, SCG5, SCGB2A2, SCNN1A, SERPINB2, SERPINI1, SH3BGRL, SHTN1, SIK1,
SLAMF7, SLC1A1, SLC3A1, SLC7A5, SOD2, SPINK2, SPINT2, ST18, ST6GAL1, STXBP2, STXBP3, TBL1XR1, TBXA2R, TES, TMEM45A, TMPRSS3, TNFSF10, TNIP1, TNNT1, TNS1, TPD52, TPM4, TPST2, TRAF5, TRAM1,
TRAPPC3, TRPS1, TUBB6, TUFT1, TYRP1, UBE2E1, USP3, VPS72, WASF1, WT1, YPEL5, ZBED2, ZBTB20, ZIC1, ZMYM2, ZNF652
